Gene list: GPR151 GALP
Species: Homo sapiens
Database: Enrichr library LINCS L1000 Chem Pert Consensus Sigs
Set type: genes differentially expressed after treatment with a drug or compound
Resource: https://maayanlab.cloud/sigcom-lincs/#/Download

Up-regulated or higher (248):
ABLIM1, DACH1, AGTR1, C1R, HLA-DQA1, PDHB, GBE1, DOCK9, SOD2, GFAP, TCIM, CLGN, RGS13, LRRC59, G0S2, LIF, TPSAB1, PDLIM2, CXCL1, FCGBP, PAPOLA, SYBU, PMP2, PDZD2, NME7,
F3, BICD1, TGFB2, TIMP4, ASS1, DHCR24, TRIM37, EFEMP1, DCPH1, SLPI, GATA3, MARCKSL1, MIOS, C4BPA, PFKFB3, ESR1, SLC1A3, TUBB6, VSIG4, TARDBP, TRIM16, KRAS, P4HTM, CANT1, TMEM164,
NRP1, PRMT1, TAGLN2, SORBS1, IGFBP2, CLU, MMD, DNAJA3, MMP1, EHF, PSMD10, CCN5, PKP2, PODXL, CXADR, RFTN1, GPX3, CHODL, SOX17, TYRP1, FABP4, CFI, SMYD2, ETV5, SRPX,
SLC75A1, ZBTB38, HOPX, AOX1, PSMB6, LIPG, CHL1, C1RL, CARHSP1, OSBPL10, PARP2, CXCL8, GFPT2, IFI16, ABAT, RTN1, CD163, NUSAP1, LTBP1, IL1R1, CA12, ARHGDIB, SOX9, RXYLT1, MTUS1,
MREG, SYT17, MGP, NCAM1, SST, ROBO1, RPF1, RRAS2, GPD1L, KRT10, AXIN1, NDRG2, PPP1R13B, SERPINE2, TMEM100, ABCC3, LRIG1, DNM1L, EMP1, MAOA, WFDC2, SERPINB5, ZW10, C3, ARHGEF10,
MFHAS1, EEF1A2, NOL3, PKIG, GJA1, BMI1, DAAM1, BBOX1, FILIP1L, PPL, HEY1, PDE2A, PSMD6, PLIN1, ABCA1, FAM107A, SPARCL1, SRGAP2, LAP3, MECOM, RGS10, HCLS1, ALDH3A1, PEG10, CXCL2,
UFM1, CX3CR1, ID1, DNAJC12, ATP2B4, C7, KIF5C, RAB5C, TNC, ACTL6A, PUS7, TGFBR2, IFT57, NPIPB3, CORO1A, PTX3, HDAC9, NUAK1, TPSB2, UBE2E1, MT3, RNASE1, ANXA3, ADH1B, ALOX5,
USP14, LYVE1, CTNNB1, NGLY1, SPON1, RESF1, AP1S1, SNAI2, PEA15, ALDH3A2, LYPD1, OSBPL3, CHI3L1, ELP5, AHNAK2, NPY1R, TLN1, AGR2, TRIB1, CNN3, LMO4, ANOS1, CENPF, COMMD3, LMO3,
ASAP1, FOLR1, AMOTL2, SLIT2, TMEM43, CD320, LPL, IFRD2, CAP2, ASRGL1, CXCL14, BAD, USP7, PRPH, NRCAM, AKR1C2, MSLN, LYPLA1, NOTCH2, NEDD4L, ADIPOQ, SGCE, FJX1, SEMA3F, ACOX2,
EPS8L1, ST6GAL1, HIGD1A, LRBA, PRMT5, PAPSS1, CLDN5, MYH11, CNR1, ADAM28, TRIAP1, CP, PI3, DMTF1, CASP8, LZTFL1, ACKR1, CMTM6, LOX, RAP2A, SRI, PSMD2, TNIP1

Down-regulated or lower (245):
NEFH, GAS1, HOXC10, PDIA3, MNDA, DHRS7, HOXC6, RPS27L, SPON2, MXRA7, TIMP1, PGAM1, SLC2A10, HIC2, CYP26B1, PRPF4, MGAM, PTGER4, TSNAX, COL11A1, FABP7, MAGEA6, ACAT1, CAPN3, F5,
NKX2-2, APOLD1, SFRP1, RNF128, JMJD6, ITM2A, KRT14, DNTT, GOLGA8A, FOXJ3, MFAP2, COXFA4L2, S100A12, AOC1, PDLIM5, RNF130, NPL, NPTN, GPI, BTAF1, PLIN2, RCAN2, COL6A2, E2F3, PEBP1,
PACSIN2, CXCL10, ADGRG1, CTBP2, NBL1, BEX1, APOD, CDC45, RHOBTB3, AKT3, TBX3, UQCRH, CXCL9, RPS26, GSTO1, RBM47, SDS, PKD2, ZBTB18, CST7, EFHD1, GNA11, PLK2, MAMLD1, DCLRE1C,
GSTP1, RUNX3, HSD17B2, SYT1, INPP5F, MAL, SMCO4, COL5A2, UQCRB, CRISPLD2, TAP1, CYTIP, MMP12, MAP7, PLEKHA1, TCN1, XPNPEP1, HEPH, ADD3, LGALS4, LGALS3BP, SERPINI1, HCK, LYZ, SCML1,
CCL5, CCL4, PPP1R12A, SOX11, GPNMB, RANBP1, CLEC11A, MICAL1, MYLK, KRT7, GDF15, SLC2A3, TDO2, HOXB7, MKNK2, MTERF3, COL21A1, GM2A, KLHL3, FKBP14, TIMP3, COX7B, ANXA10, PCSK5, DCK,
SPATS2L, SLC3A1, SLC25A46, CD52, PDZK1, GRN, PRAME, ADAM10, HEXB, CDH1, TCTA, MAGEA4, HSPA1A, ENPP2, HK2, BCL2A1, VDAC1, BIN1, INSR, CD248, TMBIM6, GALC, FBXO11, RFWD3, MN1,
SIDT2, GLS, HBD, XYLT1, CXCL13, ADO, PDE4DIP, METTL9, CXCL11, LRP2, TYMP, SPINK2, CEACAM6, DNAJB1, GREM1, PELO, CDKN1B, TBL1XR1, ZEB2, VPREB1, FZD2, TNKS2, ISLR, PHKA1, IGF2BP3,
ADM, TPM2, PBLD, TCTN3, PRKCB, DAXX, XCL1, ERLIN1, ANO1, HSPA6, CCR7, TENT5A, SLC6A8, LIMA1, KDELR3, BAG3, SEC62, TNFAIP6, ABCB1, HLA-B, KCNJ16, GZMB, CHST11, ATP10A, EDNRA,
GLG1, SMPDL3A, LAMP1, PFKP, PLXNB2, VEGFA, COL5A1, IL1RN, CXCL12, HLA-F, CITED2, NPR3, KIAA0930, CEP57, DNAJC15, CAVIN3, IFIT1, APOBEC3G, PITX1, PTEN, G3BP1, KCNJ15, ARID4B, PLAGL1, ARMCX1,
RAPGEF2, IPO13, GPR183, LITAF, CCL8, EGR2, TM9SF3, LSM5, NDUFB8, RAB21, GSN, CEACAM5, PENK, DEFB1, CD40, SERPINA1, THY1, SPOCK1, TSPYL5, SPRR3
